Organism: Homo sapiens
Source: CM4AI KOLF21J CRISPRi Gene Perturbation Atlas, Harmonizome

Up-regulated genes (226):
SGCG, PTPRQ, ANKRD49, CNGA3, TM4SF19, PRG4, CDK5R2, GBF1, VCX, CXCR6, CYP4F22, CDH26, ADGRB3, TCEAL9, SBSN, GJB6, GRIN2C, PCDH12, TTLL8, NIPAL4, GOLGA6C, CLDN2, C1orf146, POLD2, HMX1,
CALML6, OR1R1, ARAP1, LIX1, IL1R1, FAM131C, MINDY4B, PKLR, TEX29, BEAN1, HPR, NAPSA, ISM2, SFXN3, ITGB6, PDF, GFRAL, SRMS, HNRNPC, EBI3, FER1L6, ABCD2, C8orf90, CCDC85B, LST1,
SNTN, TBX3, PLA2G4E, TOR3A, MACROD1, PNMA6E, GALP, ZNF460, FAM86B2, RUFY4, ZNF503, CLEC18A, FGF7, B3GALT2, LHX2, EIF2S3B, TNFRSF13B, C18orf63, SLC17A8, ISL1, FBXO47, FKBP6, CATSPERH, SLC22A16, CAPN13,
CDCA2, NFYC, MST1, EEF2, MUC16, FBXW7, CCDC38, OR1C1, FBXO22, DRC9, PEAR1, SMIM31, ZNF441, GATA6, GCHFR, ZNF892, STARD6, PROX2, CRX, RANBP9, POP7, ERAP2, ENGASE, HCRTR1, OGFRL1,
TUBB8, FCER2, PLEK2, GPR55, WDR5, ZNF354C, ALG10B, MYH2, ADAMTSL5, AAR2, SPACDR, MROH5, FAM110D, PDK2, CLEC6A, KREMEN1, C2CD2L, WFDC8, PCDHA3, RASD2, CPHXL2, SMARCD2, NKX2-2, HSPB9, GABRG1,
TOMM40L, CELA3B, TMPRSS6, HUS1B, TADA3, RIMBP2, DDX6, KCNH3, OLAH, MPP4, NAALADL2, CDCP2, SHE, IL10RA, MOG, ZCCHC8, SMIM45, LTBP2, FOSL1, GNG5B, XKR6, TACSTD2, APBB3, FOXRED1, DMRT2,
FAM32A, SNRPD1, YWHAE, LSP1, AKAP7, VWC2L, ERICH6B, GOLGA8H, CLIC4, OLFM4, NXPE2, ENTPD3, NFYB, OTP, ANXA1, STMND1, AOC3, GGCT, TACR2, OR8G5, PRSS55, HTR2A, SAA4, VPREB3, SGK1,
GPR4, DAP3, OR56B1, RBMX2, GEMIN6, SPMIP9, WDR20, KCNA2, LVRN, FAM124B, UNC13B, ITGB3, OR2J3, CIDEC, REV3L, COASY, TPTE, CXCR5, PMCH, ABHD15, GNAT3, PDE1B, ZBED6, ZPBP, MYOC,
ZC3H11C, CHRNA6, GJD4, MRPS31, GP1BB, IL12RB2, SNAP23, CCDC17, ASGR2, CENPL, SHCBP1L, DNAH8, KIAA1755, SPDYE8, MOBP, SPDYE9, PTGS1, PLVAP, C8orf89, EML3, C1orf141, RFK, RNF39, ADGRG1, RNF151,
SUSD2

Silenced gene: MSL3
